Organism: Homo sapiens
Source: Enrichr library LINCS L1000 Chem Pert
Set type: genes differentially expressed after treatment with a drug or compound
Resource: https://clue.io/

Up-regulated or higher (76):
- PTK2B (protein tyrosine kinase 2 beta)
- PNP (purine nucleoside phosphorylase)
- KBTBD11 (kelch repeat and BTB domain containing 11)
- PROS1 (protein S)
- ING1 (inhibitor of growth family member 1)
- RAD50 (RAD50 double strand break repair protein)
- ABCA5 (ATP binding cassette subfamily A member 5)
- CLN5 (CLN5 lysosomal BMP synthase)
- AGER (advanced glycosylation end-product specific receptor)
- EBP (EBP cholestenol delta-isomerase)
- FUBP1 (far upstream element binding protein 1)
- ATP6V0E1 (ATPase H+ transporting V0 subunit e1)
- MTMR7 (myotubularin related protein 7)
- EI24 (EI24 autophagy associated transmembrane protein)
- ZWILCH (zwilch kinetochore protein)
- APOC1 (apolipoprotein C1)
- AMDHD2 (amidohydrolase domain containing 2)
- TMEM230 (transmembrane protein 230)
- CST8 (cystatin 8)
- H2BC8 (H2B clustered histone 8)
- HIGD1B (HIG1 hypoxia inducible domain family member 1B)
- NBR1 (NBR1 autophagy cargo receptor)
- KCNK5 (potassium two pore domain channel subfamily K member 5)
- CTTN (cortactin)
- NPHP4 (nephrocystin 4)
- TCF12 (transcription factor 12)
- MEIS3P1 (Meis homeobox 3 pseudogene 1)
- MAP2K2 (mitogen-activated protein kinase kinase 2)
- AK2 (adenylate kinase 2)
- ITGA8 (integrin subunit alpha 8)
- ZNF83 (zinc finger protein 83)
- PDLIM2 (PDZ and LIM domain 2)
- RTN3 (reticulon 3)
- CASP6 (caspase 6)
- NCR3 (natural cytotoxicity triggering receptor 3)
- ITGA7 (integrin subunit alpha 7)
- HTRA1 (HtrA serine peptidase 1)
- KAZN (kazrin, periplakin interacting protein)
- ALG8 (ALG8 alpha-1,3-glucosyltransferase)
- GABPB1 (GA binding protein transcription factor subunit beta 1)
- TAF1A (TATA-box binding protein associated factor, RNA polymerase I subunit A)
- APMAP (adipocyte plasma membrane associated protein)
- PPFIBP2 (PPFIB scaffold protein 2)
- SMC1A (structural maintenance of chromosomes 1A)
- ADH5 (alcohol dehydrogenase 5 (class III), chi polypeptide)
- ACSF2 (acyl-CoA synthetase family member 2)
- DNTTIP2 (deoxynucleotidyltransferase terminal interacting protein 2)
- CYP4A11 (cytochrome P450 family 4 subfamily A member 11)
- PRR14 (proline rich 14)
- ADK (adenosine kinase)
- NPAS2 (neuronal PAS domain protein 2)
- IGKC (immunoglobulin kappa constant)
- UTP25 (UTP25 small subunit processome component)
- INF2 (inverted formin 2)
- ARID5B (AT-rich interaction domain 5B)
- AGK (acylglycerol kinase)
- ATP2B1 (ATPase plasma membrane Ca2+ transporting 1)
- HSPH1 (heat shock protein family H (Hsp110) member 1)
- ZNF821 (zinc finger protein 821)
- IGHM (immunoglobulin heavy constant mu)
- DYRK2 (dual specificity tyrosine phosphorylation regulated kinase 2)
- HIGD2A (HIG1 hypoxia inducible domain family member 2A)
- HLA-DRA (major histocompatibility complex, class II, DR alpha)
- USP14 (ubiquitin specific peptidase 14)
- DCAF11 (DDB1 and CUL4 associated factor 11)
- CDC14B (cell division cycle 14B)
- ALMS1 (ALMS1 centrosome and basal body associated protein)
- ITGB2 (integrin subunit beta 2)
- CAPN10 (calpain 10)
- APEH (acylaminoacyl-peptide hydrolase)
- ETV2 (ETS variant transcription factor 2)
- PPIA (peptidylprolyl isomerase A)
- AOX1 (aldehyde oxidase 1)
- ZWINT (ZW10 interacting kinetochore protein)
- ZXDB (zinc finger X-linked duplicated B)
- ZXDC (ZXD family zinc finger C)

Down-regulated or lower (120):
ABCC6 ABCF3 ABCG4 ABHD2 ACOT13 ACTB ACTR5 ADCK2 ADCY1 ADGRE3 AEBP1 ALAD ALOX12 ALOX12B AMD1 AMH ANKHD1 ANKRD2 ANKRD36BP2 APAF1 APC2 ARHGDIB ARIH2 ARL1 ASB1
ASTN1 ATP2B2 ATP5MJ ATP6V1D ATP8B4 BAD BCAR3 BCL6 BTC BTN3A1 C2CD2 CADM4 CCT3 CD47 CD84 CD86 CDC16 CDC6 CDHR5 CDKL5 CENPA CES3 CHI3L1 CLOCK CLPTM1
CNIH1 CNOT4 COA1 COL4A6 COL5A1 CYP2D6 DAXX DBN1 DCAKD DDOST DEGS1 DNAJC1 DUSP3 EED EGFR EIF4EBP1 ELF5 ELOC ERBB2 ESS2 FERMT2 FGF18 FGFR2 FKBP4 FLJ11292
FOLH1 FUBP1 GABRG2 GATA3 GCNT3 GFI1B GFRA3 GK GNB3 GNPDA1 GORASP2 GPLD1 GPX7 GRK3 GRN GUCA2B GUCY1A2 H2AC8 H2AZ2 H2BC5 HAMP HROB HYOU1 IKBKE JMJD6
LAGE3 LSR MAPK13 MRM2 MYL9 OXCT1 PIP4K2B PSME2 RAB27A RNMT RPN1 SACK1E SATB1 SMYD3 STAT5B TGFBR2 TIMM17B WASF3 WASHC3 ZC2HC1C

Set: CPC014 MCF7 24H-BRD-K91701654-10.0
